TFAP2C KO MOUSE GSE45941 CREEDSID GENE 1490
Mus musculus, Enrichr library TF Perturbations Followed by Expression

Study: GSE45941
Set type: genes differentially expressed after knockdown, knockout, mutation or overexpression of the named gene
Resource: http://www.ncbi.nlm.nih.gov/geo/

Up-regulated or higher (250):
Trim63, Ankrd35, Tcf7l1, Smarca1, Fstl1, Sema4a, Stmn2, Slc47a1, Hspb8, Cripto, Akr1b10, Igf2bp2, Ldha, Xaf1, Grtp1, Bnipl, Fgfbp1, Bach2, Upp1, Hal, Otx2, Gstt1, NR1I4, Egr1, Ceacam1,
G3bp2, Prps1, Fkbp10, Tmem88, Tcf7l2, Ncoa7, Ak7, Tcfl5, Igip, Dmtn, Glul, Sgk1, Enox1, Slc7a3, Fgf17, Dpysl3, Hoxa5, Serpine2, Rgs19, S100a10, Hebp1, Cdc42se1, Mical1, Slc6a15, Dcaf12l1,
Plcd3, Tenm3, Gfod1, Snhg11, Zfp36l1, Epha2, Nuak2, Cd81, Hck, Trh, Prps2, Mia, Gli1, Gins2, Zic5, Prune2, Lpar4, Coch, Gap43, Tek, Sack1h, Mras, Nr0b1, Nid1, Laptm5,
Myo18a, Pgap4, Pltp, Amhr2, Tgm1, Snx24, Ripply3, Ahnak2, Slc6a8, Lefty1, Tstd1, Gbp7, Dnmt3b, Bhlhe40, Frmd5, Ly75, Med13l, Atp1b2, Sfrp2, Has2, Slc27a2, Kdelr3, Golm1, P3h4, Sfrp1,
Chka, F2rl1, Lama1, Cat, Pde1b, Rnd3, Irak3, Gpc4, Nefl, Plagl1, Grb10, Kdm2b, Tubb2b, Shisa2, Pnp, Prss8, Cyp26a1, Pdzk1, TSPY26P, Klf4, Celf4, Hk2, Mcf2, Ccnd1, Pnma2,
Lefty2, Irf2bpl, Hoxb1, Gstt2, Rtkn, Cadps2, Pakap, Ebf1, Tgif1, Tfeb, Dse, Spta1, Slco4a1, B2m, Xkr5, Zmat4, Dcbld1, Iqgap2, Adam23, Nnat, Tet2, Trps1, Plin3, Pmel, Cisd3,
Gask1b, Spp1, Insyn2b, Armcx1, Sfxn1, Crmp1, Zfhx3, Accsl, Cdhr1, Bbs2, Gbx2, Cbr3, Lgals3, Pcolce, Cfp, Eppk1, G0s2, Ppp1r1a, Zic2, Anxa4, Foxp1, Fos, Mctp2, Dgkh, Gli2,
Patl2, Hhex, Cited2, Fgfbp3, Plce1, Jup, Pou4f2, Myrf, Nupr1, Fgf4, PTPRVP, Olig3, Ctsw, Scgb3a1, Ddit4l, Vwf, Ndrg2, Fez1, Gbp3, Tspan5, Pir, Def6, Eras, Dnmt3l, URAHP,
Hyal1, Mpzl2, Zdbf2, Zfp57, Hsd17b14, Map1b, Cltb, Cass4, Gpx7, Anxa8, Id4, Pla2g1b, Hes1, Ccn2, Tenm4, Cyyr1, Qser1, Tmem154, Vegfc, Tns3, Phf21a, Calca, Uhrf1, Chd7, Trim2,
Id1, Actn3, Ctxn3, Arhgap8, Hoxa1, F2r, Lrp2, Cth, Psrc1, Abca1, Klf9, Pros1, Neurod1, Ampd3, Smagp, Apela, Fbxo32, Napepld, Lrrc2, Myo1f, Cobl, Enah, Tnfsf13, Gfpt2, Gbp2

Down-regulated or lower (250):
Aard, Aasdh, Abca7, Abtb3, Ackr3, Actn2, Actr3b, Adam19, Adamts7, Adgrg6, Aif1l, Aifm3, Ak4, Alpl, Amn, Anapc10, Arhgap42, Armc2, Arpc1b, Atg16l2, Atosa, Atp8b1, Aurkc, B9d1, Bcap29,
Bik, Bnip3, Brpf3, Calcoco2, Calml4, Castor1, Cd164l2, Cd276, Cdc50b, Cep89, Cerk, Cfc1, Chdh, Chpt1, Chst8, Ckb, Cldn5, Cldn7, Cln6, Cotl1, Cpeb1, Cpsf4l, Crip1, Crip2, Crispld2,
Cryz, Csrnp1, Ctf1, Ctnnal1, Cxcr4, Cyp1b1, Dact1, Dazl, Ddit4, Diras2, Dll3, Dmrt1, Dner, Dppa3, Dynll2, Ebi3, Efcab10, Efna1, Ehhadh, Enpp4, Eogt, Eps8l2, Erbb3, Esam, Esrp1,
Fabp5, Fam171a1, Fam221a, Fam81a, Fbp1, Fbxl12, Fermt3, Fgd1, Fhod1, Fkbp6, Fmr1nb, Galk1, Gata2, Gca, Gch1, Gcm1, Gde1, Rgs16, Gdpd1, Gjb3, Gkap1, Glis3, Gls2, Gng12, Gpat2, Gpat3,
Gpr137b, Gramd1a, Gstk1, Gstm1, Gstm2, Gstm3, Gstz1, Habp4, Has3, Hey1, Hk1, Hmgn5, Hpgd, Hsdl1, Dap, Icam4, Ier3, Iffo2, Il17rb, Immp2l, Irf6, Ist1, Itgb3, Kctd15, Kctd17,
Kif3a, Kit, Klhl13, Krcc1, Lclat1, Lgals1, Lhx1, Lmo7, Lnx1, Lonrf1, Lrrc31, Lrrc34, Lxn, Mageb16, Map3k6, Mapk13, Mep1b, Mfge8, Mgat4b, Mkx, Mpc1, Mpped2, Mrs2, Msc, Ncmap,
Nfkbiz, Ninj1, Nkain4, Nmt2, Nrk, Nuak1, Oplah, Parp12, Pbk, Pcgf5, Pdlim4, Pdxp, Pecam1, Phactr3, Phf13, Pla1a, Pla2g4a, Pla2g4e, Plbd1, Plcd1, Plcg2, Plekhg2, Plekhg5, Plekhh1, Pnkd,
Mbp, Prkch, Ptges2, Ptgs1, Pth1r, Pygl, Rab6b, Rai1, Ralgds, Rassf5, Rbm46, Rbm47, Rflna, Rgcc, Rhpn2, Rimbp2, Rims1, Rnf182, Rps6kl1, Rras, S100a6, SAA3P, Septin4, Sfmbt2, SGO2,
SIGLEC5, Slc25a20, Slc30a1, Slc30a2, Slc35d3, Slc38a4, Slc40a1, Slc5a10, Slc7a9, Slco4c1, Sox15, Spa17, Sptbn2, St6galnac2, Stag3, Stk31, Syce2, Syde2, Syt9, Tafa5, Tdrd5, Tdrkh, Tes, Tex14, Tfap2c,
Tgif2, Tle6, Tmem184b, Tmem231, Tmem50b, Tmtc4, Lcp1, Tprn, Trim25, Trim47, Tst, Ttc21a, Ttc28, Ttyh2, Uaca, Ulk1, Umodl1, Ung, Urgcp, Vpreb1a, Wnk3, Wwc2, Xylb, Zc3hav1
